# PIAS1_Depletion_GDS5076_12_human_MDA-MB 231 breast cancer cells

Organism: Homo sapiens
Source: Harmonizome dataset GEO Signatures of Differentially Expressed Genes for Gene Perturbations
Set type: gene perturbation
Association: gene-gene associations by differential expression of gene A following perturbation of gene B
Measurement: gene expression by microarray

Increased expression (193):
UBXN4, GORASP1, EDN2, NDN, NEU2, MEFV, ESRRA, TPTE, SRM, MNDA, NLGN4Y, PRSS16, RLF, NSA2, MRPL22, LRRTM4, MYO9B, DAAM1, ECSIT, H2AC11, CCDC82, ATP5F1E, CCL27, TTC28, INTS9,
BHMT2, DUS1L, ZNF711, KIR2DL2, PCGF3, RGS13, PSAP, RARRES1, PMP2, LRRC37BP1, SCNN1B, RNF5, THRA, RAPSN, PRP4K, PRKCA, VCPIP1, GATAD2A, TEP1, SEC61G, LPP, ZNF783, SLC35A3, S100A5, PDHB,
SCGB2A2, AUNIP, CERS4, UGT2B17, A2M, FZD10, MLF2, PALMD, IFNA2, TMEM185B, IHH, CDKN2A, MRPL12, WASF2, RPP14, DNAJB9, FA2H, TEX13A, ZNF132, PIWIL2, LOC100129361, EPN3, MGC12488, CYP11B2, FEN1,
SMARCD2, GPKOW, CINP, AP2S1, RIMBP2, LAMB4, ZNF385D, NT5E, TEX264, PDZRN3, DCAF4, NUP153, TGFBR2, MDFI, CDO1, YWHAZ, MSTN, ZFP2, CDH20, LAMA4, RPS5, HTR1E, FRMD8, GSC2, OLFM4,
CDKL2, SOX14, PLA1A, DCTN5, LEFTY2, LHB, TNKS, FLII, DCK, TMEM39B, VDR, E4F1, IGSF6, ZFY, KCNE1, CCNT2, MBL2, ARIH2, B4GALT5, CDC42BPB, PTHLH, ABCC8, SH3BGR, POMT1, EXOSC1,
TTLL12, PCSK1, DLG2, HCRTR2, MAGEB4, KCNJ2, GALR3, RPS29, TTC27, CRMP1, ASCL2, STON1, TEX14, FGF13, GBP2, KCNA2, GRB14, CPB2, AKR1A1, SOHLH2, PDE6B, KIF17, MTMR10, TPSAB1, RAB32,
LIM2, NCF1C, HMHB1, YIF1A, SIK3, HOXA4, ARFGAP3, NTNG1, TRPM2, ENOPH1, SEMA3D, HARS2, FPGS, SYNGR1, KLK14, ALPK1, BCAS3, RPS16, SSR2, RAD51, SLC4A5, CR2, NCAPH2, YEATS2, MYL6,
VPREB1, NKX6-1, MOB4, ZNF492, KERA, CHST15, CCSER2, E2F1, SDHC, BLNK, ZNF204P, ZFC3H1, LUC7L3, SOX5P1, PHACTR1, ADH1C, CRLF1, UBE2E3

Decreased expression (273):
ACVR1B, ACVRL1, ADAM29, ADAMDEC1, ADAMTS1, ADAMTS8, ADAMTSL3, ADNP, AFF2, AGBL3, AGR2, ALAS1, ALDH9A1, ALDOAP2, AMPD1, ARB2A, ARHGEF2, ARL14, ATP12A, ATP1B4, B4GALT6, BBOX1, BEST1, BMP8A, C5AR1,
C7, CA7, CA8, CACNA1A, CAMLG, CASS4, CBLIF, CCND2, CCNL1, CCR8, CD1E, CD207, CD96, CDY1, CELA2A, CEP290, CES1P1, CHRNA9, CHST11, CLASP1, CNTN6, COX5B, CPB1, CREM, CSNK1D,
CST1, CTNNA2, CXCR4, CYP21A2, CYP4B1, DALRD3, DCTN6, DDX50, DELE1, DENND3, DRD5, EIF3K, ELAVL2, EMX2, EPHX3, ERBIN, ETNPPL, EXOC5, F2RL2, F9, FAAH, FBXL4, FFAR2, FGF14, FGF20,
FNTB, FOXD1, FOXD2, FSHB, FZD8, GABRA3, GADD45G, GCNT4, GFM1, GHR, GLB1L2, GMFB, GNAZ, GPR25, GPRASP1, GTF3C3, GTF3C4, H2AC8, H3-3B, H4C8, H4C9, HELZ, HEXIM1, HHLA1, HIF1AN,
HIVEP2, HPCA, HSD3B2, HTATIP2, HYAL4, IAPP, ID2, IFT57, IL17RC, IL18R1, IL1R2, IL33, IPO4, IRF3, IRX4, ISCA1, JAM2, KCNK12, KIFAP3, KLK7, KRT35, KRTAP1-1, L1TD1, LCN1, LDOC1,
LECT2, LINC00963, LOC257152, LOC284244, LYPD1, LYPD3, MACROH2A2, MARK3, MAT2A, MBTD1, MC4R, MCF2L2, MED16, MED21, METAP1, MGAT4B, MGAT4C, MLIP, MMP1, MNT, MRPS35, MST1, MTHFD2, MTUS2, MYO1D,
NAP1L3, NBR2, NCALD, NDUFAF5, NECAB2, NECTIN2, NFE2L2, NIBAN1, NKX3-1, NOS1AP, NPY1R, NSUN5P1, OAT, OBP2A, OGN, PAEP, PAN2, PDCD4, PDHX, PDZK1, PGR, PHYHIP, PLA2G3, PLEKHM1, PLP1,
POLR3C, PPBPP2, PPEF2, PPFIA1, PPM1B, PREX2, PRND, PROZ, PSCA, PSMC2, PSTPIP1, PUM1, PVRIG, RAF1, RASA2, RASGRF1, RASGRP1, RASSF1, RCC1, RFPL1S, RHBDF2, RHOBTB2, RHOT1, RIBC2, RLBP1,
RPL23, RPS2P45, RSL1D1, S100A10, SCG3, SCN3A, SCN9A, SDF2, SDR39U1, SDS, SEC14L1P1, SEC16A, SEC31A, SELENBP1, SELL, SERINC1, SERPINB2, SERPINB4, SERPINB7, SF3B1, SLC16A8, SLC18A2, SLC19A3, SLC35F5, SLC5A7,
SLC6A16, SLC7A2, SLF2, SMU1, SOD1, SOX3, SP4, SPANXB1, SPANXC, SPIB, SRSF10, STYXL1, SULT4A1, SURF2, SYNPO, SYT1, TAAR2, TAAR5, TACR3, TAX1BP1, TBC1D29P, TBL2, TCN1, TDRD7, TIMM44,
TNFSF10, TRIM36, TSEN2, TSPAN8, TYRP1, UBA52, UBE4A, UTP14C, UTS2, VARS1, VHL, WNT5A, XCR1, ZC3H7A, ZCCHC10, ZMYM3, ZNF154, ZNF16, ZNF174, ZNF257, ZNF302, ZNF355P, ZNHIT1

Study: GDS5076
Link: http://www.ncbi.nlm.nih.gov/geo/query/acc.cgi?acc=GDS5076
